EPHA2 knockdown 96h HEPG2
Homo sapiens, Enrichr library L1000 Kinase and GPCR Perturbations

Set type: genes differentially expressed after knockdown, knockout, mutation or overexpression of the named gene
Resource: https://clue.io/

Up-regulated or higher (300):
CFL1, DNAJC28, PPIA, LOC646934, FGF6, RANBP3, PAX4, EPHA5, GPX5, AMBN, DGCR2, MGAT5, PPP2R5B, SPATA31C2, CDX4, CUL3, RPLP1, GJA9, TPT1P8, PREX2, RPL27, OR7E19P, TADA2A, SYT11, SMCP,
ATP5F1B, COLQ, FGF8, PURG, RPL10L, ATP6AP2, HCG4, CADM4, CLCN4, SCAND2P, SOCS7, LCAT, URB1, GRM1, TPI1, PAPOLG, PIK3C2G, PVT1, DNASE1L2, PAX3, PMCHL1, HCRTR1, ASIP, GABRA3, USP5,
GPLD1, PRKAG2, BBS9, DDR1-DT, MYO7B, HCN4, LOC79999, ZNF696, ATP1A3, PLA2G6, RGS11, RPGRIP1, LOC100130741, ZP2, ADRA1A, AOC2, IRGC, GTF3C2, LATS1, GPR32, MYEF2, NT5M, PTPN6, TRPC2, PAK6,
WNT3, COQ6, CALY, LOC100130331, ADGRB3, NEUROG1, INPP5K, BMP3, MYO3A, POU3F1, CHRNA4, USP22, CACNA1G, KRT37, RS1, CRACDL, ZNF324B, RPL41, NOP14-AS1, C19orf73, SEPTIN4, BPNT1, CCDC177, GRM8, PMS2P4,
MAPK4, KRIT1, MTNAP1, EDDM3A, CRHR1, CRHR2, PSG11, CPS1-IT1, CIRSR, IFT56, LOC441601, CAPN11, RPS27, GJA5, CYP2R1, INSL6, MAPK8IP1, ZSCAN2, DYRK1A, RPS3A, TRPM3, RNF17, CACNA1A, LPAL2, OTOF,
SHCBP1L, CTAGE11P, CXCL2, KCTD13, MRPL20, GSG1, KISS1, WSCD2, MAGEC3, NAGLU, ZCCHC4, PSG2, ULK4, ID2B, RFX1, GRIK4, TNKS, UTP14A, CCT8L2, ZPR1P1, LDHC, MKRN3, TAF6L, ETAA1, HOXD13,
OCLM, BFSP2, KCNA1, CLBA1, MAP4K1, ALX3, CLDN9, CINP, NOL10, FAIM2, AFF3, RPL32, PTPN21, OR3A2, EPB41, ZNF205-AS1, HDAC6, GUCA1A, MIP, DCAKD, WDR25, DRD3, RPL7A, PHF8, PCDHGB5,
CLDN14, MBL1P, HTR1D, TRIM46, FZR1, DGKQ, SLC45A2, ACHE, MTA2, PKDREJ, DOK3, CDADC1, NOVA2, TECPR2, ARHGEF12, RPL7, VPS45, MAPK11, RB1, MPIG6B, RBMXL2, HOXA10, RETREG2, CYLC2, CCDC25,
IDH3G, OTUD7B, NPR2, GLP2R, RPLP0, ABCD4, EDRF1, SEMA4F, EEF1A1, NGF, RPS15, CNTN5, OR7A17, DLX4, EMC1, RPS18, DPYSL4, HS6ST1, FBXO41, FRMD8, C1orf50, PCDH11X, RPL23A, CDH20, MTNR1A,
PKD1, NPY2R, TRIM3, MUSK, GID4, CAMK2B, GRIA4, METTL2B, CHRNB3, GNAT1, NCKIPSD, ABCB11, PCDHA6, ATP13A2, ADGRF1, CARD14, H4C7, ATP2B3, RPS4X, IDUA, RHBDL1, RPS19, ADAM20, ZNF174, FOXE3,
TAS2R4, SHANK1, TMEM222, TUBG2, PGK2, CDK5, VPS50, CCDC181, NEUROD2, HEMK2, ANKRD34C, DNM1, ANKZF1, CCDC33, WNT8B, PCDHA2, SP2, GABRA6, TECTA, AMELY, KDM4D, IL4, DLGAP1, PCDHA3, CRYBB2P1,
CRCP, SCIN, SEC22A, RAD51B, NXPH4, C16orf95, SPATA6L, STMN3, GNG13, GDF11, RPL9, TRMU, SCNN1D, SLC25A12, GRK4, POU3F4, KMT2D, GRIP1, LRIT1, KCNC1, DYRK1B, MKRN7P, OR1F2P, FAM224A, TRGV5

Down-regulated or lower (300):
AARS1, ACAA2, ACKR5, ACOXL, ADAM19, ADGRE3, ADGRV1, ADRA2C, AFF2, AKAP13, AKIRIN2-AS1, ANGPT4, AOC4P, AP5S1, APEX1, ARHGAP35, ARHGEF15, ASMT, ATAD5, ATP11A, ATP1B1, ATP2C2, ATXN2L, AVPR1A, B3GALT5,
BIN3-IT1, BRAF, BRD7P3, BTBD18, BTBD7, BUB1, C13ORF41, C3, C5AR2, C6orf15, CAB39L, CACNA1C, CACNG5, CAMK2N1, CASKIN2, CATR1, CAV3, CBX8, CCDC144A, CCDC57, CCDC82, CCDC85C, CCHCR1, CD180, CD22,
CDC25C, CEBPB, CENPF, CEP152, CEP250, CEP43, CHRNA10, CIITA, CLCNKB, CLIC4, CNOT6, COPB2, CRLF2, CRYGC, CRYGD, CSF3, CTDSPL, CYLC1, CYRIB, DDX47, DENND6B, DESI2, DHRS7, DKFZP434A062, DKFZP434C153,
DNAJB12, DOC2B, DOCK6, DPYSL2, E2F1, EDA, EFCAB11, EIF5, ELK4, EMSY, ENOX2, EPB41L2, ERC1, ERC2-IT1, ETFB, FBXO40, FBXW10B, FCAR, FLJ21369, FOXI1, FSHR, G3BP1, GABRR2, GATA2, GCGR,
GCNT4, GFM1, GGA3, GJB3, GLRA1, GMPPB, GNAS, GOLGA4, GPR4, GRAP, GRIA3, GRIP2, GUCY1A2, H2AC16, H3C8, H4C2, HAX1, HIVEP3, HLA-DOA, HMGXB3, HNF1A, HNRNPU, HOXC13, HRC, HSPA9,
HTR1A, IBA57, IFNA21, IFNA6, IGH, IGKV1D-8, IKZF4, IL17RC, IL19, IL1A, IL5, ITGB1, JRK, KALRN, KANSL3, KCNA2, KDM8, KIAA0509, KIAA1654, KIF24, KIF5A, KIR2DL2, KLHL20, KLHL28, KRT19P2,
KRT23, KRT8, KSR1, LAD1, LAMA2, LIG3, LILRA3, LMAN1L, LMX1B, LOC100127886, LOC100131532, LOC100507164, LOC100507619, LOC57399, LOC730227, LRRC8B, LRRK1, MAP3K14, MAPK8, MC1R, MLEC, MTCL2, MTHFS, MTMR8, MTNR1B,
MTSS1, MXD3, MYBPC3, MYF5, MYF6, MYOG, N4BP3, NCAPH2, NCOA3, NDUFA9, NIT1, NPFFR1, NPHS1, NPM1, NSD1, NSUN7, NT5C, NUDT7, NUP214, OR1D2, OSBPL10, PAK4, PANK3, PCNA, PDPR,
PHC3, PICALM, PLAAT2, PLCB1, PLEKHG3, PLEKHG6, PLIN2, PODNL1, POLR2J4, POMT2, PPP2R5A, PRDM11, PRDM12, PRKN, PRR34, PRSS22, PYGO1, QKI, QPCTL, QSER1, RAB30, RACK1, RAN, RAP2A, RBMS2,
RBP3, RCAN3, REL, RFX5, RGS12, RIN3, RNF122, RNF185, RNF5, ROR2, RORB, RORC, RPAP1, RPL10, RPL13, RPL35A, RPS14P3, RREB1, RTEL1, S100A4, S100A5, S100A6, SCARB1, SCN5A, SCTR,
SEMA3B, SGCD, SH3TC2, SIKE1, SKIL, SLC12A4, SLC49A3, SLC5A5, SLC68A1, SLC6A6, SMARCC1, SMOX, SNORA21, SNTB2, SPAG9, SPRY4, STK38, SUMO2, SUMO4, TAAR2, TBL1Y, TCAP, TCOF1, TGFBR2, TMEM212,
TMEM94, TNN, TPR, TRAP1, TRIM15, TROAP, UBOX5, ULBP1, USP10, VAV2, VIL1, WDR59, WIPF2, WIZ, WWOX, ZBTB7B, ZMYM5, ZMYM6, ZNF354A, ZNF473, ZNF609, ZNF710, ZNF81, ZSCAN12, ZSCAN5A
